# TWSG1

Organism: Homo sapiens
Source: CM4AI KOLF21J CRISPRi Gene Perturbation Atlas, Harmonizome

Up-regulated genes (195):
H3-5, SEPSECS, AVP, PCDHGB2, ACSM1, ZNF805, XIRP2, AMPH, ZGLP1, ACOT1, CATIP, TACR2, OR52N5, LSM11, SLC30A2, NFE2, CFAP157, MAGEA10, CLRN1, FAM90A1, RGS8, AARD, CFAP99, C8orf89, TMEM156,
NRSN1, TMEM253, CD69, ACER1, MAEL, TTC13, POLG2, ACP4, ADAD2, HAO2, IL6, CEACAM21, OC90, RHEX, HTRA4, SMYD1, FIBIN, AADACL3, GSTA1, EGR3, BRAT1, OR4D10, SYT5, DHH, CXorf65,
SVOP, F8A1, IRX4, PCDHA7, TCF21, SPEF1, NPC1L1, NEURL3, ASB9, USH1C, PLD2, CLDN12, DDX60L, ERVV-2, PCDHGB5, TLR8, RNF19A, PUS10, STAMBP, DLX6, RENBP, USP31, PIP4P2, RBFA, STING1,
MS4A12, SPRN, SLC17A3, SMIM22, STMN4, MRC1, MYOM3, PVRIG, FCER1G, UCP1, UBE2J2, TDRD9, GFM1, GPR50, ACTL10, FBXO47, WNT8B, TNFRSF6B, SSBP4, FUT6, LYPD1, CCL1, GP2, STK11, PDE2A,
TFF2, AURKB, SLC16A10, ST6GALNAC2, C1orf162, EXOC3L4, ECM1, KLK12, ATOH7, ERVV-1, OAS2, CYP3A5, PCDHGA7, PCDHA8, CHRDL2, OR4D9, CACNA1S, BRINP3, HAMP, MYO3B, TM4SF1, AANAT, LOC124906892, PSG3, HIPK1,
ETS2, SMIM35, TTR, MAJIN, DSPP, ADGB, PNOC, LRRC72, SLC13A4, PIWIL1, OTP, TF, OR2A1, FAM216A, LYZL4, RAB7B, ADRB1, SAA2, HBZ, ANP32D, LOC124903372, SHCBP1L, ZIC4, AICDA, RNF183,
GPR61, KDSR, WWP1, CARD18, CFAP45, TREM2, UTP23, NPAP1, DLX3, MEMO1, TBX3, AEBP2, XRCC2, GNMT, LRRC53, SRPX2, SLFN11, FAM90A26, KRTAP10-6, GUCY2F, PAX7, FBXO21, CLTCL1, GPR6, KASH5,
PPP1R14A, BCAN, DMRTC1B, CALU, PAGE4, OLFML2A, TNFSF10, FAM187B, MAGED4, SQOR, LTA, IGFL3, TCHH, PTCHD3, GJD4, AEN, GPR142, TNFRSF19, LY6S, NEUROD1
